AD-20-YO14_1uM
Homo sapiens, Harmonizome dataset NIBR DRUG-seq U2OS MoA Box Gene Expression Profiles

Dose=1uM, Ars-1620 targeting KRAS (Novartis, 137003167)

Link: https://pubchem.ncbi.nlm.nih.gov/compound/137003167
Set type: drug perturbation
Association: gene-drug perturbation associations by differential expression of gene following drug perturbation
Measurement: gene expression by RNA-seq

Increased expression (3):
TIMM8B, RPL36A-HNRNPH2, NDUFB7
